CPC012 A375 6H-12k-613s-10.0
Homo sapiens, Enrichr library LINCS L1000 Chem Pert

Set type: genes differentially expressed after treatment with a drug or compound
Resource: https://clue.io/

Up-regulated or higher (63):
- ADAM11 (ADAM metallopeptidase domain 11)
- ADH5 (alcohol dehydrogenase 5 (class III), chi polypeptide)
- AKT1 (AKT serine/threonine kinase 1)
- ANP32A (acidic nuclear phosphoprotein 32 family member A)
- AP2S1 (adaptor related protein complex 2 subunit sigma 1)
- ASAP2 (ArfGAP with SH3 domain, ankyrin repeat and PH domain 2)
- ASRGL1 (asparaginase and isoaspartyl peptidase 1)
- ATAD2 (ATPase family AAA domain containing 2)
- ATP2B1 (ATPase plasma membrane Ca2+ transporting 1)
- ATXN2L (ataxin 2 like)
- B9D2 (B9 domain containing 2)
- BCL2L14 (BCL2 like 14)
- C2CD5 (C2 calcium dependent domain containing 5)
- C5 (complement C5)
- CAPN10 (calpain 10)
- CCL25 (C-C motif chemokine ligand 25)
- CCND1 (cyclin D1)
- CCR1 (C-C motif chemokine receptor 1)
- CD80 (CD80 molecule)
- CDKN2D (cyclin dependent kinase inhibitor 2D)
- CEP104 (centrosomal protein 104)
- CEP72 (centrosomal protein 72)
- CPED1 (cadherin like and PC-esterase domain containing 1)
- CTF1 (cardiotrophin 1)
- CYP2W1 (cytochrome P450 family 2 subfamily W member 1)
- CYP51A1 (cytochrome P450 family 51 subfamily A member 1)
- DAPK1 (death associated protein kinase 1)
- DBH (dopamine beta-hydroxylase)
- DTX2 (deltex E3 ubiquitin ligase 2)
- DYRK1B (dual specificity tyrosine phosphorylation regulated kinase 1B)
- ERG (ETS transcription factor ERG)
- ERG28 (ergosterol biosynthesis 28 homolog)
- ERLIN1 (ER lipid raft associated 1)
- FBXL12 (F-box and leucine rich repeat protein 12)
- FERRY3 (FERRY endosomal RAB5 effector complex subunit 3)
- GAPDH (glyceraldehyde-3-phosphate dehydrogenase)
- GDI2 (GDP dissociation inhibitor 2)
- GLP2R (glucagon like peptide 2 receptor)
- HSD17B11 (hydroxysteroid 17-beta dehydrogenase 11)
- HTR5A (5-hydroxytryptamine receptor 5A)
- IL27RA (interleukin 27 receptor subunit alpha)
- JUN (Jun proto-oncogene, AP-1 transcription factor subunit)
- MNAT1 (MNAT1 component of CDK activating kinase)
- MOG (myelin oligodendrocyte glycoprotein)
- NEU2 (neuraminidase 2)
- NOSIP (nitric oxide synthase interacting protein)
- P2RY13 (purinergic receptor P2Y13)
- PPFIBP1 (PPFIB scaffold protein 1)
- PRCP (prolylcarboxypeptidase)
- PRDM16 (PR/SET domain 16)
- PTK2B (protein tyrosine kinase 2 beta)
- PTPN21 (protein tyrosine phosphatase non-receptor type 21)
- RAP2C (RAP2C, member of RAS oncogene family)
- REX1BD (required for excision 1-B domain containing)
- SLC25A13 (solute carrier family 25 member 13)
- SMNDC1 (survival motor neuron domain containing 1)
- SNCA (synuclein alpha)
- SYTL2 (synaptotagmin like 2)
- UBE2C (ubiquitin conjugating enzyme E2 C)
- UBQLN2 (ubiquilin 2)
- UMPS (uridine monophosphate synthetase)
- WSB2 (WD repeat and SOCS box containing 2)
- XK (X-linked Kx blood group antigen, Kell and VPS13A binding protein)

Down-regulated or lower (29):
- AIMP2 (aminoacyl tRNA synthetase complex interacting multifunctional protein 2)
- ALDH9A1 (aldehyde dehydrogenase 9 family member A1)
- AMDHD2 (amidohydrolase domain containing 2)
- ARF6 (ARF GTPase 6)
- ATP8B4 (ATPase phospholipid transporting 8B4 (putative))
- ATXN7L1 (ataxin 7 like 1)
- BHLHE40 (basic helix-loop-helix family member e40)
- BIN3 (bridging integrator 3)
- BNC2 (basonuclin zinc finger protein 2)
- CCHCR1 (coiled-coil alpha-helical rod protein 1)
- CDC16 (cell division cycle 16)
- CHD3 (chromodomain helicase DNA binding protein 3)
- CHL1 (cell adhesion molecule L1 like)
- CNOT4 (CCR4-NOT transcription complex subunit 4)
- COPB2 (coat protein complex I subunit beta 2)
- CYLD (CYLD lysine 63 deubiquitinase)
- DSP (desmoplakin)
- EHD1 (EH domain containing 1)
- EIF1AX (eukaryotic translation initiation factor 1A X-linked)
- EML3 (EMAP like 3)
- EXOSC5 (exosome component 5)
- HADHA (hydroxyacyl-CoA dehydrogenase trifunctional multienzyme complex subunit alpha)
- HSPH1 (heat shock protein family H (Hsp110) member 1)
- MELK (maternal embryonic leucine zipper kinase)
- PCM1 (pericentriolar material 1)
- PHGDH (phosphoglycerate dehydrogenase)
- RUVBL1 (RuvB like AAA ATPase 1)
- TLCD3A (TLC domain containing 3A)
- ZNF862 (zinc finger protein 862)
